Set: CPC013 HT29 6H-BRD-K72451865-10.0
Species: Homo sapiens
Database: Enrichr library LINCS L1000 Chem Pert
Set type: genes differentially expressed after treatment with a drug or compound
Resource: https://clue.io/

Up-regulated or higher (22):
MAIP1 GYS1 CCL25 MNAT1 NOTCH1 CR2 ZNF79 ERLIN1 CDHR1 GULP1 JUN C5 ASRGL1 CDH3 DCAF10 NQO2 AQP5 ADH5 CASKIN2 PROS1 GRID2 BATF

Down-regulated or lower (13):
- LPGAT1 (lysophosphatidylglycerol acyltransferase 1)
- ZNF83 (zinc finger protein 83)
- PPIA (peptidylprolyl isomerase A)
- CLU (clusterin)
- RTN3 (reticulon 3)
- CEP68 (centrosomal protein 68)
- ANO10 (anoctamin 10)
- ENSA (endosulfine alpha)
- PPFIBP2 (PPFIB scaffold protein 2)
- MSH6 (mutS homolog 6)
- MIA2 (MIA SH3 domain ER export factor 2)
- IGFALS (insulin like growth factor binding protein acid labile subunit)
- ATP2A3 (ATPase sarcoplasmic/endoplasmic reticulum Ca2+ transporting 3)
